# Imiquimod (maleate)_SHP-77

Organism: Homo sapiens
Source: Harmonizome dataset Tahoe Therapeutics Tahoe 100M Perturbation Atlas
Set type: drug perturbation
Association: gene-drug perturbation associations by differential expression of gene following drug perturbation
Measurement: gene expression by RNA-seq

Imiquimod (maleate) perturbation in SHP-77 cell line (Tahoe Therapeutics)

Increased expression (100):
TENM1, NALF1, GBE1, PLOD2, HSP90AA1, NAMPT, JAM3, SINHCAF, ERRFI1, HSPH1, FHIT, GMDS, FAM13A, PCBP3, PACS1, CTNNA1, ENO1, NRG1, RPL4, DTNA, TANC2, PELI2, SNTG1, FAT1, HMGB3,
ESRRG, FNDC3B, APP, RUNX1T1, SASH1, SSBP2, REV3L, TRIO, P4HA1, ZNF292, ROBO1, HSP90AB1, TCF12, CA8, FOS, PTK2, SAMD12, NRXN1, KCNB2, HELZ, TXNRD1, H1-0, HSPA5, RERE, PSD3,
PPP2R2A, TIPARP, NFKBIZ, MACF1, NUP58, SPTBN1, JMJD1C, YME1L1, NEDD4L, FOXO3, CHD7, ADARB2, NT5C3A, PGK1, PLEKHA1, DGKB, FGF14, SYNE2, MSI2, EYA2, YWHAZ, SETD2, RIT2, BBX, SYT1,
RAD23B, KLF7, PUM1, RORA, TM9SF3, KCNH7, SLCO3A1, HDAC9, WDR75, MCTP1, HILPDA, JAZF1, NCKAP5, MEF2A, NDRG1, RBPJ, KDM5B, MED13L, NUDT3, RAPGEF5, EFNA5, SMARCC1, DNAJB1, ACTR3, ELOVL5

Decreased expression (100):
PDE10A, PTMA, MT2A, VGF, SGIP1, RPL26, RPS6, LOC112694756, RPS3, CALCA, RPS21, RPL37A, NAP1L1, S100A9, CPE, RPS27, RPS8, NCOR1, GAPDH, IFI6, RPL11, IGFBP2, RPL7, RPL23, RPL32,
FUS, RPS25, TAF1D, RPL38, ATP5F1B, CAMTA1, RAD21, RPL30, RPLP1, POTEF, EGR1, ACTG1, RPS19, RPS5, RPL8, RPS16, ISG15, RPL37, TMSB10, RPL19, RPL7A, RPS20, PCM1, RPS29, RPL36AL,
ANKHD1, RPL5, RPS23, RBM25, RPS17, EEF2, RPL34, NIPBL, PNN, RPL18, RPS12, RACK1, COX6C, RPL35A, EIF1, COX4I1, TPR, YWHAE, TNRC6C, TPT1, KIAA1958, STC1, RPL12, RPS27A, CSPP1,
RPS2, RPL17-C18orf32, TENT5A, KCND2, EIF2AK2, CHCHD2, HSP90B1, RPL36, UBA52, UQCRB, ZC3H15, RPL31, HNRNPU, SIK2, KTN1, B2M, TUFM, PKM, SF3B2, PEX5L, FTL, ATP5F1E, SMC3, PDE4D, MIS18BP1
